Gene set: BE-92-TW08_10uM
Species: Homo sapiens
Database: Harmonizome dataset NIBR DRUG-seq U2OS MoA Box Gene Expression Profiles
Description: Dose=10uM, 4-[(1E)-{2-[3-chloro-5-(trifluoromethyl)pyridin-2-yl]-2-methylhydrazin-1-ylidene}methyl]-2-methyl-6-oxo-1,4,5,6-tetrahydropyridine-3-carbonitrile, ABCA1 Expression Inhibitors;Cholesterol Absorption Inhibitors;Niemann-Pick C1-like protein 1 (NPC1L1) Inhibitors;HMGCS2 Expression Enhancers targeting ABCA1, NPC1L1 (Novartis, 9620818)
Link: https://pubchem.ncbi.nlm.nih.gov/compound/9620818
Set type: drug perturbation
Association: gene-drug perturbation associations by differential expression of gene following drug perturbation
Measurement: gene expression by RNA-seq

Increased expression (593):
TAGLN, MT2A, ATP6V0B, TIMP1, KRT17, HRNR, CDC20, UPP1, CSRP1, SDC4, RHOC, PFN1, TGM2, CD63, TM4SF1, KRT18, SSR3, SPHK1, PLAUR, SLC3A2, KISS1, MYL9, INSL4, RPS19BP1, CIB1,
CSNK2B, HSPA8, MT1E, NME1, ARPC4-TTLL3, PSMD2, PDLIM4, RNF145, CLIC1, SPNS1, ZNF593, LINC02762, TIMM13, SLC52A2, EIF6, KRT34, SLC25A21, TMSB10, CD59, PFDN2, LSM7, AVPI1, MAP2K3, RANGAP1, APRT,
CLMB, CIAO2B, CCL3, CTPS1, AUP1, EXOSC4, KRTAP2-3, PIM3, RNASE1, RBM42, ARFGAP1, KIFC3, EFHD2, PHLDA2, COTL1, ETV4, RHOF, VGF, ZNHIT1, GSTP1, TMBIM6, GSTO1, YIF1A, CCNB1, PPY,
FAU, PDIA4, MAFF, FOXD1, TSPO, RPL26L1, UBA52, C11orf24, TRPM2, IL11, PUF60, PSMB3, RUVBL2, PLPP2, IL24, ITPA, MRPL52, UBE2S, CD44, IMP4, EXTL3, SMAGP, BCAP31, EIF3G, NOP16,
LY6E, RPS2, PPP1R18, ADRM1, PRRX2, TMEM147, NHP2, IRAK1, SSR4, TOMM40, SYTL3, OCIAD2, SNU13, MYCT1, MRPS34, IL18, CDC42EP1, ZYX, UBB, NXF1, DHX37, MT1X, TMED3, COPE, FXYD5,
PXDN, RNF181, GRINA, GADD45GIP1, NUDC, EMILIN2, JMJD6, PPM1F, TXNL4A, TPD52L2, DVL1, NME1-NME2, MRPS26, PLEC, PCSK7, SELENOM, SERF2, FOSL1, OSBP2, MAPKAPK2, PRELID1, AURKAIP1, ENTPD6, PLAU, RPLP2,
YRDC, UBALD2, EPHA2, POTEF, PSMA5, SH3BGRL3, CTTN, BCL2A1, NEDD4L, PPP1R14B, TRAF1, MYDGF, RPS15, FN1, ATG101, GUK1, PPIF, TPM2, KLF16, TNIP1, PSMB6, MGLL, SCYL1, PES1, SERTAD1,
TIMM8B, GLRX, COPRS, NNMT, RFTN1, MFSD2B, BIRC5, MAPKAPK3, PHC2, RPL29, AIMP2, ITGA5, LAMTOR1, RANBP1, PSMG3, NFKBIE, LTBR, SLC35D4, ARPC1B, TAF10, FGF1, PRMT1, SNRPB, PTTG1, MT1H,
KRT81, SLC66A2, MLEC, DMKN, MRPL15, WDR46, HBEGF, MYL12B, FASTKD4, PPIB, NOP10, WDR74, NPM1, MED15, TTLL12, PLOD3, BAK1, HSP90AB1, SLC7A5, TRMT112, POLR1D, FGF5, FARSA, ACTG1, OAZ1,
WDR1, DCTPP1, CHPF, ERCC1, SEC61A1, MDH2, BOP1, PYCR1, MRPL41, HSD17B10, SCAMP3, SLC20A1, ALG3, RPL8, ESRRA, ZNRD2, EIF4EBP1, BCS1L, DGKD, NOSIP, SSR2, POLR2G, DUSP3, ITGA3, PIEZO1,
ACTG2, UBTD1, SLAMF9, PLXNA1, MRPL40, ZNF598, MLF2, USP36, SNRPD2, TSPAN4, POMGNT1, CHLSN, CUTA, ERCC2, IFITM3, NCLN, MMP9, STOML2, NECTIN2, CORO1C, TIMM50, GRAMD1B, MAP7D1, HMOX2, TBCB,
ERVK3-1, PSMB7, NFKB2, SF3B5, LAMB3, CSNK1E, TPST1, GPATCH4, PEX16, B4GALT2, DNMBP, NTMT1, IMPDH1, ARC, TRIB3, FOSB, ANTXR2, TMEM208, DLGAP4, CDH4, ASB1, PIMREG, AHSA1, SERPINB8, KRT15,
MTCH1, DNAJA1, IL32, LRRC59, CD274, ILK, MYL7, DCLK1, CST3, EIF3K, TADA3, ATF4, INF2, MMP3, PSMA7, SFT2D1, EVA1A, RFNG, BAG1, ITPRIP, RAC2, DUSP5, GPSM1, PSMG4, RRP9,
XAGE1A, B4GALT3, PTX3, IPO4, DUS1L, EEF1AKMT4, COX6B1, YWHAB, EMC3, SAA2, MRPL12, TEAD4, GATAD2A, SERP1, EBNA1BP2, MRTO4, TMEM171, POP7, BEX2, RELB, MTLN, ID3, GDF15, NDUFA13, PLK1,
AEN, NANS, EIF3D, CKS2, TMEM158, SLC39A13, PTGES3L-AARSD1, PLOD1, SEMA7A, SLC25A19, CASP4, MIIP, IER3, TMBIM1, AXIN1, ALPL, KCNN4, ASL, IFRD2, SYNGR2, SH3GL1, ARHGAP22, NIBAN2, ATAD3B, RNASEK,
SCG5, LAMTOR5, LRRC8A, SPCS3, IER2, EMC6, CCT5, SLC35C1, HLA-E, CLPTM1, HTN1, TACC1, PLIN3, S100A11, KCNH8, ATP5MF, PPP1R15A, RRP7A, RBM8A, TMEM115, SLCO4A1, PSMB2, CAPN15, SAR1A, EMP3,
STX1A, SLIRP, COMMD5, MCL1, UROD, PRMT5, POLR2C, ITGB5, ARMC6, MRPS21, TIMM10, HLA-B, RNASE7, QSOX1, EIF5AL1, TMX2, PTRH2, PNO1, PSMB1, TMEM205, RHOG, NDUFC2, C1QL2, LRRFIP1, NME2,
ATP5F1D, CYSTM1, SRF, RPP21, C5orf46, MRPS2, G0S2, GRWD1, TLNRD1, YDJC, ELOB, NDUFB8, NDUFB9, TOX4, GPR3, DDX39A, RPL37A, HPCAL1, PDRG1, MAP3K11, PI4KB, TPM4, PITPNA, MRPL51, GIT1,
OLAH, FRMD8, EIF1, RPUSD1, PLK3, TMED2, MCRIP1, FSTL3, SLC25A37, GAPDH, RSL1D1, TRAF4, DUSP2, WDR54, MZT2B, KCNG1, TOP1MT, TNFRSF12A, PTPN11, ROBO4, AEBP1, GPR176, ETV5, RPS9, SDE2,
IL1A, TRAPPC3, PTPRF, RER1, SHISA5, TOMM5, NDUFV1, POLR3H, AREG, SZRD1, ITM2C, REEP5, KCNMA1, MBOAT7, TAF4B, ZNF316, NDUFA11, MRPL13, B3GAT3, MFSD12, SRRT, ATG4B, TMEM219, VASP, CAMK2N1,
HMGA1, MSX1, LDHA, TATDN2, DCTD, TUFM, UBE2M, CORO7-PAM16, RACK1, PTRH1, DDA1, CLTB, TNFRSF10B, MFAP5, CDC34, SLC19A1, UCK2, CAP1, LEPROTL1, NSMF, S100A9, MRPL23, BCAT2, ABHD2, SMTN,
SCO2, SPOCD1, MTA2, TBL3, BTN3A3, AATF, GOLGA7B, F12, LSM10, TOMM34, MZT2A, POLR3D, MAD2L2, MRPS17, SOWAHC, P4HB, CMTM3, SMARCD2, ARF4, FAT3, DUSP7, DDX56, GLIPR1, WDR43, BUD23,
CCDC86, NPDC1, NR4A3, ATP6V0E1, PFDN5, CYB5R1, CLUH, NUDT5, POLR2L, AGO2, TPCN1, KLF2, NSUN5, LETM2, CHST3, PSME2, MRPL20, LAMC2, NT5DC2, NR4A1, CAVIN1, PSMC3, EHD1, PRPF31, NFASC,
PDCD11, CCT3, C19orf33, AGPAT2, LRRC38, CDK7, MRPL21, LIMK2, MGAT5, TRMT61A, BCL2L1, SLC39A3, MYL12A, TP53RK, DGKI, MRPL36, ALLC, TTC9B

Decreased expression (471):
TUBB DHRS2 BMP4 PCLAF ALOX5 TMSB4X TUBB4B TUBA3C CPA4 PLCXD1 EDN2 TMEM37 LOXL4 TPM1 RRM2 MAGED1 CXCL14 GINS2 FOXS1 JUND TUBB2B MCM3 MCM6 UCP2 PDLIM1
GADD45B TK1 EEF1A1 TRIM16 TUBA1B STMN1 IMPA2 TOP2A MXD3 CARHSP1 GSTM4 GABARAP ZKSCAN2 COL1A1 ERG28 TUBA1A HSD17B4 GNAS TYMS PTMA FDXR EEF1A2 CDKN1C MCM5 ARHGEF40
APLP1 PCLO SSC4D IDH2 RING1 HSPA1A RNF187 ACKR3 MAB21L4 ADGRG1 ZXDB TNS3 RHOBTB3 GSN CALM2 WNT11 SLC12A7 MAGED4B LMCD1 TPT1 UBL4A TRIR ID1 HRCT1 CENPM
POLA2 SUMO2 CNPY4 KANK2 TUBB6 SCD LAMA5 BEX3 MCM7 TUBA1C ACO1 C1orf198 CIRBP MELK AKIP1 WDR76 CRIP2 CSDC2 SOX4 CAV1 BNIP3L LRIG1 COL16A1 TIAM2 E2F1
NREP SLC25A1 NONO HBP1 DEPP1 FEN1 SAC3D1 ALDH3B1 PRAME CDKN2C VAMP1 DDX17 REXO2 WFS1 TUBB2A SMAD6 TFDP1 C1QTNF2 NINJ1 SMAD7 SMIM29 DNMT1 CD70 MDK DDB2
PGM1 WNT6 KRT10 RBM3 FXYD6-FXYD2 TPGS2 IAH1 ARL6IP1 DAND5 SYNPO RBM4 MN1 SERPINE1 OLFML3 RAB7B ELAVL1 TNNT2 RAB11FIP4 KCNJ3 THOC6 AK5 MUSK CYB5A PINK1 PIANP
MARCKSL1 F2R GLS2 FAM111A MOV10 NXN PLCD1 GLIPR2 ARL4C PER3 AHNAK2 MAP1B CHAMP1 ARID1A RAB26 NAP1L1 FOLR2 PMM1 HNRNPA0 LARP6 RPL5 SIN3A SH3BP5 DNAJB1 PRKRIP1
C19orf81 MLLT11 HNRNPA2B1 TP53I3 TUBA4A DDIT4 FZD2 HR CDC6 PPM1D GAMT SDR39U1 RPL34 SCX IER5 CBX2 NOTCH3 SOCS1 TRIM37 CYFIP2 CMC4 CLU TLN1 KPNB1 TP53I11
HAPLN1 RAB43 KRT80 ANXA8L1 RUSC1 RBBP4 TUBG1 DNAJB2 RMI2 TGFB2 ROGDI THRA LRRC37B UBE2C CDCA3 GTPBP3 MTHFD2 CHAF1B HDLBP HNRNPD KREMEN2 HNRNPA1 RPL32 CLPTM1L CBX4
QSER1 TGFBI CHD4 FBXO2 DNAJC9 BEST1 MTHFD1 SDC2 HNRNPR GKN1 SRSF2 INTS14 DEPDC5 LRRN1 GAS6 CBX5 KTN1 FTL LPCAT3 PMEPA1 CREB3L1 UGP2 TMSB15B RPS4X GPC1
B9D1 SDC1 KIF20B PDXK NCAPD2 CAPRIN1 CTSL AP1M2 TRRAP GLIS2 SPARC ZNF467 IRF2BP2 RAB11FIP1 GLO1 CXXC5 TUFT1 SEMA3B SERPINH1 SMPDL3B PALM3 NDN KMT2E GXYLT2 ASIC1
RBM23 ARL3 TNNI3 KLHL12 AMPH APEX2 AP4M1 DCP1B NFIB TMEM98 ABHD4 ANAPC11 ANXA10 CCNL2 HDGFL2 EHD2 NISCH CLDN4 SMARCA4 SIVA1 KPNA2 ZNF766 ASF1B HTATIP2 GSDMD
USP9X JADE1 SLC22A17 BIRC7 KIF4A MMP24 QPRT ZNF580 HEXIM1 NPPC RTN4R XPC EFNA4 DPYSL3 SP2 EDIL3 HACD2 TNNT1 ZMYM3 SF3B3 HAUS4 CDC42BPA TMEM106C SYTL1 NUDT18
TMEM123 BMP5 MRFAP1 ANAPC15 ERBIN IGF1R EPDR1 ARPIN-AP3S2 DSN1 CCDC12 HNRNPDL DUT ADNP SNRPN AMIGO2 ANP32B SOX18 EID1 CDC25C CLIC3 ANXA5 HMGB2 CSDE1 LSM14A PAPSS1
CTSH NADK2 MYH10 PFDN1 PLAC8 ARVCF NUP62 ABLIM1 ST13 APOBEC3B POLR1A PHGDH RIMS3 YTHDF3 SLF2 JPT2 YWHAQ MPP2 USP1 SREBF1 CENPF LEPROT E2F2 WBP1 DNAJC1
TTLL10 DCHS2 PHPT1 VMP1 PCBP1 C1QTNF12 GP6 RBM5 UBA1 SYNGR1 PFN2 CPA5 PITX2 INKA2 PACSIN3 ESYT1 PALLD PLEKHG2 PAQR4 PLCE1 SNRPG SDC3 INHBE CSE1L WDR6
PHLDB1 ARFGAP3 TIMELESS NRM CRTAP MYO3A ESCO2 NDUFS2 MSH6 SDHA HPS4 SLC7A11 SEMA4D TMEM106B RPL12 CCDC102A FTH1 HDGFL3 DHRS4 ZNF671 PRKDC IRS1 LDLRAD4 RPS11 ARL4D
ARSI RIPOR2 ADD1 TMEM143 SEPTIN3 TSC22D1 KLK6 CS VPS39 CLIP3 COMMD6 MAGEF1 CLCC1 RPS18 CDK4 ATRX CKAP5 ERV3-1 CCDC74B PPP1CC PARD6G USP39 AP2M1 TOR3A MINDY4
ZNF395 PRDX3 CIAO2A PKP2 NRTN KHK MRI1 S1PR3 FAM171A2 GUCY1A2 IQSEC1 DPP3 FOSL2 KIAA1671 OSBPL10 OAS3 SDF4 RNF20 CLTC RPL23A SVIP
